# ERBB2_overexpression_230_GSE14990

Organism: Homo sapiens
Source: Enrichr library Kinase Perturbations from GEO
Set type: genes differentially expressed after knockdown, knockout, mutation or overexpression of the named gene
Resource: http://www.ncbi.nlm.nih.gov/geo/

Up-regulated or higher (300):
ABCD3, ABCE1, ABHD10, ACTB, ADSL, AFG2B, AFG3L2, AHSA1, AIRIM, AKT1, ALDH18A1, ALDH1A3, ANAPC7, AP1S3, ARF6, ARPC2, ASAP1, ATIC, ATP13A3, AURKAIP1, B3GAT3, B4GALT7, BCAS2, BOP1, BRCA1,
BZW2, C1orf198, C8orf33, CAB39, CALU, CAP1, CBFB, CCDC12, CCNB1, CCT2, CCT3, CDC20, CDCA4, CDCA5, CDKN3, CENPS, CENPW, CFAP20, CHRNA5, CHTOP, CKLF, CKS1B, CKS2, CMC2, CMTM7,
COA6, COPS3, COTL1, COX7B, CPSF3, CRLF3, CTPS1, DCTD, DDIAS, DDX18, DDX21, DDX24, DDX39A, DEGS1, DESI2, DHFR, DNAJC10, DNAJC11, DNAJC19, DPH3, DTL, DUSP5, DUT, EEF1E1, EIF2B2,
EIF2S1, EIPR1, ERGIC2, EXOSC7, EXOSC8, F3, FABP5, FAM107B, FAM168B, FAM216A, FANCI, FASTKD5, FBL, FGFBP1, FH, FIGNL1, FLAD1, FLNB, FSAF1, G2E3, GARS1, GEMIN5, GGCT, GLO1, GLRX,
GLRX2, GNG11, GNG12, GRPEL1, GSTO1, GTF2H2, GTF3A, GTF3C6, H3-3B, H4C3, HACD3, HARS1, HCCS, HEXB, HMGB1, HMGB3, HMGN1, HNRNPR, HRAS, HSPA8, IARS1, IDE, IER2, IFRD2, ILF2,
ILF3, IPO4, JPT1, KCTD14, KDELR2, KLHL7, KPNA2, KPNA3, KYAT3, LMNB2, LPGAT1, LRP8, LYAR, LYSET, MAK16, MALSU1, MAPK1IP1L, MAPRE1, MAT2A, MCM2, MCUB, ME2, MECR, MEST, MIF4GD,
MLEC, MLKL, MREG, MRPL13, MRPL14, MRPL22, MRPL27, MRPL3, MRPL36, MRPL42, MRPL58, MRPS23, MRPS30, MRPS9, MRTO4, MSANTD3, MTERF3, MTMR2, MYDGF, NAA20, NDC1, NELFCD, NETO2, NGRN, NIP7,
NMB, NOP56, NQO1, NSUN5, NTMT1, NUP85, ODC1, OSBPL6, PA2G4, PAIP1, PCMT1, PDIA6, PEA15, PFDN2, PGBD5, PITPNB, PKP3, PLEK2, PMPCA, PMVK, POLE3, POLR1H, POP5, PPIF, PPT1,
PRC1, PRELID1, PRKAR2A, PRNP, PRPF3, PRPF4, PRPS1, PRXL2C, PSMD12, PSMD13, PSMD14, PSME3, PSMG1, PTER, PTGES3, PTP4A2, PTS, PUF60, PUS1, PWP1, QSER1, RAN, RASSF3, RBMS1, RCC2,
RCL1, RCN1, RFC4, RFC5, RNASEH1, RNASEH2A, RND3, RNF4, RWDD4, RXYLT1, SAR1B, SCD, SECISBP2, SELENOS, SEPHS1, SF3A1, SF3A3, SLBP, SLC25A13, SLC26A2, SLC35B4, SLC35F2, SLC36A4, SLC52A2, SLC9B2,
SMIM19, SNRPG, SPRYD7, SQOR, SRPK1, SRSF2, SRSF7, SSR1, TAF13, TAF9, TARDBP, TBL3, TENT4A, TIMM10B, TMEM14B, TMEM168, TMEM97, TNFRSF12A, TOMM5, TRAPPC3, TRIB3, TRMT10C, TRMT11, TSN, TTC19,
TTK, TUBA1C, TUBB, TUBB2A, TUBB3, TUBB4B, TUBB6, UBE2C, UBE2S, UCHL3, UCK2, UFD1, USP14, UTP4, VPS4A, XPOT, XRCC4, YAE1, YTHDF2, YWHAB, ZBTB35, ZFYVE21, ZNF165, ZNF200, ZNF410

Down-regulated or lower (300):
SAT2, HADHB, PPL, TBCK, ACSL1, FXYD3, COX7A2, CD59, ZNF654, MMP28, DSP, CACNA2D3, ATP6AP1, WAC, YWHAZ, DSG3, ZC3H12A, TAF7, IGFBP6, PTPN14, ECH1, CTSB, JUP, KLF5, RTN1,
CD55, TGFBI, RPL19, PSD3, SRPX, SNHG8, LETMD1, CAPG, CSDE1, LPIN1, HACD2, RPL24, SACK1A, CRYBG1, ZMYM4, RPL37, BMP2, MEIS2, TWIST1, EPHX1, TM9SF2, VPS37A, KRT15, GRN, RPL22,
ERG28, GAREM1, KRT14, HOXA5, ALDH3A2, GHITM, MFF, ZNF791, PIR, CAVIN2, LAMC1, UBE2H, KLHL2, STAU1, HSPB1, IFI16, EBPL, NIPSNAP3A, BLVRB, PSMB4, PHYH, MRPS14, CPNE3, CLCA2, KLHDC2,
RPL34, CHP1, PSAP, TIMP2, PLOD2, NDRG3, ATXN3, ADD3, ATP5IF1, TIMP3, RPL29, INPP1, CHMP2A, MGAT4B, MAFB, SDC1, CEBPD, SLC4A5, HPS5, RPL9, RPL3, DNAJB4, NFKBIA, CCDC50, NAP1L1,
YIPF3, POLR1D, C3, PRDX6, OPN3, METAP1, EEF2, RPL36A, DKK1, FTH1, AKR1A1, SNAI2, NMRAL1, FOXO6, CAMLG, FNIP1, ERRFI1, LAPTM4A, ALOX15B, UBE2R2, MSRB1, BAG1, TP53I3, CPNE1, RPS4X,
BEX3, SDCBP, MAVS, NCOA1, GAPDH, RPS6KA1, INTS13, OSBPL9, GBE1, SNX27, WDR48, TUBA1A, PCYOX1, DNAAF9, FNBP1L, NTAN1, DSG2, SOCS5, CCDC51, CFL2, MKLN1, HEG1, NAGK, ID2, RPL13A,
CSNK2A2, COL4A5, SAV1, TXN, SLPI, HK1, DDIT4, PDE4DIP, FADS1, UFC1, CARD6, CDKN1C, TRIM16L, IP6K2, KRT5, RNF44, USP31, ABLIM3, NPTN, ZFYVE1, RSPRY1, EIF3L, EVA1C, PPM1B, ZNF621,
SH3BGRL, ADNP, GOLGB1, SGK1, RBMS2, WSB2, RNF169, RPL31, MUC1, ABCA12, GPM6B, DUSP1, F11R, IL20RB, UNC5B, TMSB10, UBR5, MT-CO1, KRT10, SOX7, CCNYL1, DHX40, SOD1, TXNIP, DECR1,
CAV1, ATP5PF, NFIL3, CYBRD1, SLC25A3, CNN3, KLF4, PRXL2A, PNRC1, VARS2, TOB1, WASHC3, CHMP3, AHNAK2, RRAS2, REEP5, DRAM2, TGFBR3, TPD52L1, PEX6, CES2, CTSH, CSTA, RPS2, EIF3E,
AKR1B10, SPIRE1, RPL6, HADHA, CXCR4, PIGF, IL15, EMP1, GPR87, EIF2A, GSR, SULT1A1, KCTD3, CEP170, LGALS8, MAOA, TNNI2, RGS2, LAMP2, CRIPT, RPS3, EID1, RRAGC, ANXA4, ZNF436-AS1,
UQCRB, RAD17, ZNF655, SLC16A14, SPTSSA, LGALS1, PXMP2, MKRN1, BRI3, SPOP, RPL4, AVPI1, EEF1G, NHSL3, SASH1, TPM2, PPTC7, GXYLT2, NR1D2, ZBTB41, UBC, RPL11, NFE2L1, RPS20, GNAQ,
MCC, AMZ2, TOP6BL, EXTL2, IFI44L, SLC38A2, IFNGR1, NPEPPS, CRBN, TMEM120A, IL1R1, PFDN5, H2BC5, ACTMAP, LIMK2, ATP6V1A, SCP2, LAMB1, USP32P2, EHD2, FLRT3, GOLPH3L, ATXN2, KMT2E, TMTC1

Study: GSE14990
